# BRD-K17954972

Organism: Homo sapiens
Source: Harmonizome dataset LINCS L1000 CMAP Chemical Perturbation Consensus Signatures
Set type: small molecule perturbation
Association: gene-small molecule associations by differential expression of gene following small molecule perturbation
Measurement: gene expression by L1000 assay

Increased expression (46):
- ZDHHC6 (zDHHC palmitoyltransferase 6)
- EIF1AY (eukaryotic translation initiation factor 1A Y-linked)
- KDM5D (lysine demethylase 5D)
- DDX3Y (DEAD-box helicase 3 Y-linked)
- NFKBIB (NFKB inhibitor beta)
- RNF216 (ring finger protein 216)
- FAU (FAU ubiquitin like and ribosomal protein S30 fusion)
- CYP27B1 (cytochrome P450 family 27 subfamily B member 1)
- CSNK1E (casein kinase 1 epsilon)
- PRRC2B (proline rich coiled-coil 2B)
- OR6A2 (olfactory receptor family 6 subfamily A member 2)
- RPP38 (ribonuclease P/MRP subunit p38)
- SLC6A20 (solute carrier family 6 member 20)
- RPL36 (ribosomal protein L36)
- RPS4Y1 (ribosomal protein S4 Y-linked 1)
- NDUFA6 (NADH:ubiquinone oxidoreductase subunit A6)
- DCP1A (decapping mRNA 1A)
- CHRM4 (cholinergic receptor muscarinic 4)
- IFI44L (interferon induced protein 44 like)
- SCARA3 (scavenger receptor class A member 3)
- HDAC3 (histone deacetylase 3)
- POP1 (POP1 ribonuclease P/MRP subunit)
- RPL35 (ribosomal protein L35)
- OR2S2 (olfactory receptor family 2 subfamily S member 2)
- TBXT (T-box transcription factor T)
- CDC25B (cell division cycle 25B)
- USP9Y (ubiquitin specific peptidase 9 Y-linked)
- SLC28A3 (solute carrier family 28 member 3)
- RAMP3 (receptor activity modifying protein 3)
- HERC6 (HECT and RLD domain containing E3 ubiquitin protein ligase family member 6)
- SLIRP (SRA stem-loop interacting RNA binding protein)
- AFG2B (AAA ATPase AFG2B)
- FSTL4 (follistatin like 4)
- RBM5 (RNA binding motif protein 5)
- CHTOP (chromatin target of PRMT1)
- UTY (ubiquitously transcribed tetratricopeptide repeat containing, Y-linked)
- NLGN4Y (neuroligin 4 Y-linked)
- IFI44 (interferon induced protein 44)
- BFAR (bifunctional apoptosis regulator)
- H3-3B (H3.3 histone B)
- LUC7L2 (LUC7 like 2, pre-mRNA splicing factor)
- MAK16 (MAK16 homolog)
- HPRT1 (hypoxanthine phosphoribosyltransferase 1)
- EIF3D (eukaryotic translation initiation factor 3 subunit D)
- UBA52 (ubiquitin A-52 residue ribosomal protein fusion product 1)
- TEX30 (testis expressed 30)

Decreased expression (42):
CCNB1, XIC, FAM131B, CTNNA2, GRIA3, ABHD4, MOCS1, PLIN2, PPFIA2, CASP6, PCCA, KCND2, NOX4, CPT2, CDR1, SLC2A11, SLC11A1, STX17, TFF1, ESRP2, GAGE1, SPAG11B, PAAF1, GDF11, ASTN1,
RNF186, GPR22, STXBP5L, WDR7, CELA2B, TCEA2, RNF128, MSH3, AAMDC, SLC1A6, KCNV1, RIMS1, ACSL1, PARD6A, NRXN2, SPACA1, VCAN
